Understanding Cooperation Tal1 Leukaemia GSE98899 4
Mus musculus, Enrichr library RNAseq Automatic GEO Signatures Mouse

Study: GSE98899
Set type: genes differentially expressed between conditions of a GEO RNA-seq study

Up-regulated or higher (250):
Aars1, Abce1, Acaca, Acsl5, Akr1c13, Alox5, Anp32b, Anp32e, Apex1, Atad3a, Atic, Aurkb, Bcl2, Bhlhe40, Bop1, Bst2, C1qbp, Cad, Camk2d, Canx, Ccnb1, Ccnd2, Ccnf, Cct8, Cd48,
Cdc45, Cdc7, Cdca3, Cdca7, Cdkn1a, Cenpf, Chaf1a, Cish, Clspn, Cma1, Cox7b, Csf2rb, Cst7, Cyp51, Ddx1, Ddx18, Ddx21, Dhcr24, Dkc1, Dnmt1, Dtl, Dut, Eif1a, Eif2s1, Eif2s2,
Eif4a-ps4, Eif4a1, Eif4e, Eif5a, Emilin2, Ephb2, Eprs1, Espl1, Exo1, Fam111a, Fam20a, Fasn, Fbl, Fgd2, Fgl2, Fignl1, Foxm1, Ftsj3, G3bp1, Gapdh, Gars1, Gart, Gcsh, Glrx3, Gm13237,
Gm4366, Gm9761, Gnl3, Gtf2f1, Gtpbp4, Hdgf, Heatr1, Hells, Hint1, Hirip3, Hk2, Hmgb2, Hmgcr, Hmgn2, Hnrnpa1, Hsp90aa1, Hsp90b1, Hspa4, Hspa5, Hspa9, Hspd1, Hspe1, Hyou1, I830077J02Rik, Iars1,
Idh3a, Idi1, Ifitm1, Ifitm3, Ifrd2, Igfbp4, Il1rl1, Il2ra, Il4ra, Ipo4, Ipo5, Ipo7, Khdc1a, Kif11, Kif15, Kif23, Kirrel1, Klhl30, Kntc1, Kpnb1, Ldha, Lig1, Lmnb2, Lratd2, Lrp1,
Lrp12, Lrrc32, Mars1, Mcm10, Mcm2, Mcm3, Mcm5, Mcpt4, Mki67, Mrto4, Mthfd1l, Mthfd2, Mybbp1a, Nap1l1, Nasp, Nat10, Ncapg, Ncapg2, Nme1, Nme2, Nob1, Noc2l, Myc, Nolc1, Nop2,
Nop56, Nop58, Npm1, Npm3, Nsun2, Nucks1, Nucleolin, Nup205, Nusap1, Odc1, Pa2g4, Park7, Pclaf, Pcna, Pdia5, Pgm2, Phb1, Pim2, Ccn3, Podxl, Pold1, Pole, Polr1a, Polr1b, Ppan,
Ppm1g, Pprc1, Prim1, Prr5, Psat1, Psg17, Pus7, Rab27a, Rad51ap1, Ran, Ranbp1, Rbm3, Relt, Rgs13, Rpl14-ps1, Rpl22l1, Rpl3, Rpl41, Rpn1, Rpn2, Rprm, Rps2, Rrm2, Rsl1d1, Rsl24d1,
Sdad1, Sema4a, Septin11, Serpina3g, Set, Shmt2, Slc16a1, Slc17a8, Slc29a1, Slc30a4, Slc35g1, Slc6a9, Slc7a1, Slc7a5, Smyd2, Snrpd1, Socs2, Spag5, Spcs2, Sqle, Ssr4, Synm, Tacc3, Tfdp1, Tgfb2,
Timeless, Timp3, Tipin, Tmtc2, Tnfsf11, Top2a, Lcp1, Tpsb2, Tpx2, Trgc1, Trgc3, Tshz2, Tsr1, Tuba1b, Uhrf1, Umps, Utp20, Utp4, Wdhd1, Wdr43, Xbp1, Xpo1, Ybx1, Ybx3, Ywhag

Down-regulated or lower (249):
Ccnl2, Plscr4, Pnpla6, Ptpn22, Thbs1, Mill2, Hnrnpll, Gcnt4, Dnai7, Ccl4, Dcaf17, Abi2, Tsc22d1, Kmt2c, Ccnj, Flcn, Serpini1, Skil, Scml4, Ssh3, Tle2, Dgka, Fam227a, Ms4a6b, Tatdn3,
Sema6c, Ccl9, Six4, Robo3, Ccdc157, Acss2, Apol7e, Parp8, Noct, Smc4, Atosb, Ralgps2, Rabep2, Bcl6, Arhgap45, Tnfrsf26, Sytl4, Pkd2l1, Zfp746, Lztfl1, Utrn, Zfp874b, Pcmtd2, Mib2, Sytl2,
Slc20a1, Tifa, Arhgef18, Ighm, Zfp644, Ramp3, Zfp773, Igf1r, Ing4, Dtx4, Gm12258, Gbp8, H2-Ob, Uck1, Lypd6b, Dnai4, Pou6f1, Hdac9, Ldlrad4, Gm28035, Cerk, Accs, Zbtb37, Ip6k1, Eya2,
Vasn, Slc12a6, Sirt3, Slc9a9, Crebrf, Kcna3, Ikzf2, Dennd1c, Mettl8, Slc7a2, Klhl24, Haspin, Tnrc6b, Ryr3, Gm10182, Tctn1, Zswim8, Mmp13, Cracr2a, Eno3, Trp53inp1, Satb1, 2610008E11Rik, Phf1, Trps1,
Cdh24, Tbx6, Itgae, Ttll3, Letm2, Calcoco1, Kdm3a, Sytl1, Pbxip1, Gpc2, Itk, Fhip2a, Thsd1, 4833420G17Rik, Tfr2, Tbc1d4, Tnfaip3, Inpp5k, Gm8113, Mprip, Pik3ip1, Slc26a11, Dynlt1c, Kif21b, Wdr31,
Pomt1, Akr1b10, Slc28a2b, Peli1, Cbx7, Kdm7a, Zfyve28, Dyrk1b, Klf3, Rab37, Il7r, Sbsn, Rundc3a, Carns1, Gbp9, Ypel3, Col11a2, Slc38a9, Clcf1, Eml5, Coro7, BC106179, Mif4gd, Slc38a6, Jak1,
Lime1, B3galnt2, Ms4a6c, Usp35, Chchd2l2, Ift80, Chd3, 2810021J22Rik, Abtb1, Dlgap4, Fam193b, AC109138.1, Dnaaf9, Hsf2bp, Fam78a, Ranbp10, Rnf170, Znrf1, Tbc1d17, Gramd2a, Il11ra1, Soat1, Ccng2, Gm10286, Mims1,
St8sia1, Slc2a4rg-ps, Ubxn11, Ypel1, Gga3, Nwd1, Brwd1, Slc15a2, Itga4, S1pr1, Fam117a, Rora, Rfx3, Gse1, Mettl27, Trrap, Lmbr1l, Kansl1l, Gbp11, Tecpr1, Plgrkt, Lpcat2, Ccdc125, Itgb3, Numbl,
Kifc2, Gramd1a, Rasgrp2, Rab3gap1, Fmo1, Mpp4, GM9864, Mturn, Ms4a4b, Zfp182, Dhrs3, Ldlrap1, Jun, Gbp6, Pde1b, Slc25a27, Arvcf, Gnb4, Sgip1, GM10040, Ccdc171, Ocel1, Cep97, Slc17a5, Spo11,
Ccr9, Neil1, Pou2f1, Itgam, Syn2, Scarb2, Sp4, Cdyl2, Syne1, Pnpla7, Snx13, Ephb6, Scai, Orai2, Trp53inp2, Gbp4, Pde4b, Gm3052, Abcc10, Slc25a51, Zbtb20, Adamts10, Naip5, Mylip
